Gene set: GPATCH1
Species: Homo sapiens
Database: Harmonizome dataset CM4AI KOLF21J CRISPRi Gene Perturbation Atlas
Description: G patch domain containing 1.  (NCBI Entrez Gene Database, 55094)
Set type: gene perturbation
Association: gene-gene perturbation associations by differential expression of gene A following perturbation of gene B
Measurement: gene expression by RNA-seq

Increased expression (376):
MVB12A, KLHL11, RFK, GON7, ZFP28, ZNF777, ZNF497, APLP1, PDGFC, C20orf203, LIMS2, CASP7, EML6, TACR3, SRPX, ABHD13, RAB6B, DPF1, PHAF1, TMEM200C, CPNE9, DCBLD1, ADCY6, CFAP210, CFAP70,
PLAAT5, TLN1, CASP8, ZNF517, ECEL1, FPR3, CCNB3, PON1, ZNF582, MYBPC1, ZBTB42, SLC25A45, SLC4A9, GJA9, ZNF200, SLC26A3, SEMA6D, RAI2, CD200R1L, FLYWCH1, ST8SIA3, NRTN, TXLNB, PON3, ZC3H11A,
SPINK2, CA9, MITF, GSTM4, NME5, POSTN, SLC4A5, TSC22D3, SFTPD, PARM1, C1orf146, FOXB1, SYNDIG1L, TTLL3, SMC1B, NECAP2, TUSC1, ACTR5, ENGASE, PSTK, NPTX1, CLCN7, GCKR, NRROS, AADACL3,
CORT, SYCP3, FAM90A1, COL16A1, NUDT7, NUDT2, TCL1A, ASPG, PBOV1, UQCRHL, ZNF181, FBLN5, SLC39A4, ARHGEF19, HAUS5, SYCE2, ITGB1BP2, HEMK2, LINGO3, USP6, CLDN14, RHCG, GBGT1, STMN2, STX19,
SH2D2A, APOBEC3B, APOBEC3D, APOBEC3H, NEURL1, ENKUR, PROC, RAB3D, RAB32, MELTF, STYXL2, COQ8A, SPICP3, IFT70A, SMIM45, TMEM269, CCNP, DHFR2, INSYN2B, DEUP1, ECRG4, CASTOR1, CALHM6, ATOSB, GPRASP3,
LRRC51, MICOS13, PAK5, XKR7, XKR5, TGFBR3L, CALCR, SCN10A, AXDND1, FAM78A, SCN4A, SERTAD1, PTPRQ, PRB2, IL15RA, PCDHA6, PCDHA3, RAB43, E2F8, OR2A5, CPNE5, PPIL6, L1CAM, LCTL, CMKLR1,
MFSD1, PKHD1, ZBTB22, ZNF688, PXDC1, NPIPB7, ARFIP2, RBM45, HSF2BP, APOLD1, C1QTNF1, A2M, ZNF23, PDE1C, MYH11, KRTDAP, ALDH1L1, NLRC5, ZFAND2B, EFCAB7, PLXNC1, HSD17B13, LHFPL3, RSPH10B2, PHYHIP,
ICAM3, KIF9, PKHD1L1, IL20RB, IL20RA, HPD, CPA6, APOC2, HTR1A, PMM1, MFSD6L, PKLR, HHIP, CASS4, MPZL3, TRMT2A, RNF19B, FICD, DUSP28, PCDHGB2, SPTBN4, MATN4, LLGL1, GALK1, CH25H,
SMAD9, CCDC22, HESX1, DND1, NCR1, SLC38A5, PLCD1, CDH23, THRA, DHRS13, ZNF658, RIN2, SPATA12, SERPINB7, PLAC8L1, GBX1, PLA2G3, PLA2G5, ENO3, TYMP, STRA6, C2CD4D, NUPR1, CCDC181, ZCCHC18,
P2RX4, C20orf144, GALNS, KLK6, AARD, CPEB2, RWDD2B, RWDD2A, GLB1L2, KBTBD3, ANKRD53, GDPD2, TTC29, BLOC1S3, MGAT5B, CHRNB1, AP4M1, DNAJB7, FRMPD3, CFAP57, TRAPPC2B, PRSS27, PIK3R5, NOS2, MAST3,
PROM2, LRRC39, BCAS1, TK2, RPS6KL1, SYTL3, SLC7A7, MMP14, VIPR1, VIPR2, ATG4A, CLN3, ZBBX, TRIM21, DPYSL4, CNBD2, DYRK3, ELL3, CD37, RGN, ONECUT1, ASNS, SELENBP1, CLPSL1, PSMA4,
WDR17, NCOR2, PTCH1, SMAD6, CEP76, FAM234B, RNF170, TMEM132A, NUDCD1, ZNF41, P2RY1, NFATC2, GSAP, DDX23, VSTM2B, CACNA2D2, B3GALNT2, DIP2B, CPLX2, MXD1, CCPG1, CCK, MCM4, ANKRD52, ZNF286A,
ZNF251, SS18L2, PKIB, IMP4, USP24, CDH2, RAB39A, ITFG1, LSM10, NOMO2, PRKRA, SPIRE1, ERCC6L2, ZNF561, MTMR6, RABL3, POLD4, ENTPD7, MAPRE3, ZNF174, PSMD12, RYR3, HFM1, THAP9, MTDH,
PLAA, DENND4A, CNN3, RNF169, ANKRD10, RALGPS2, SPAST, INTS3, GRIA4, MACROD1, WDR54, PDP2, CBS, POLR2G, TRIM33, MRPL34, ELP4, NDST2, IRF9, CTU2, PRELID3A, LRRC75B, GJC3, SLC12A1, APBB1,
ID4, TEX22, ARL1, WASF3, FEZF1, CPT1A, C3orf70, HYCC2, CDNF, WDR5B, FAT4, TPRG1L, TAPBP, TXN, SLC22A1, TWIST2, PHKG1, TMED1, EFNA3, FAM50B, SYNE1, DCTN2, ST7L, DIPK1A, ALG5,
ADSL

Decreased expression (189):
C2CD2, GALM, DHRS3, ENO2, PLEKHA4, ING1, PIAS3, BRPF1, DDB2, FAM131A, CASP3, ZBTB46, ACAA1, COL9A3, ZNF248, OPTN, RALB, SLC35E1, DDX51, TYW3, SMG8, CLVS2, MSS51, DCUN1D3, HEXB,
SLC26A11, PLSCR4, PRDM11, VPS16, KCTD6, HACD4, TP53INP1, HOMEZ, RASIP1, GLRA1, GRIK3, KHK, BICC1, METTL27, SH2B2, ST3GAL5, GPR137, APOBEC3F, TMEM126A, BEND5, ZNF74, SPOUT1, GRK2, H3C1, CACNG4,
PPIL2, SGSM2, CASP9, ISM1, MTBP, SLC16A14, NEK11, AKR1C3, SIK1, STK17B, ARV1, KLF10, LRFN2, H2BC21, MEPCE, MROH9, CTC1, CNBD1, ZFAND2A, BIN1, KRABD4, ZP3, CCNDBP1, CALB1, ZKSCAN2,
P2RX5, ZNF836, NFKBID, PLAU, GADD45G, PLXND1, MCF2, RELA, PRAF2, OGG1, TCFL5, PTCHD1, KXD1, CDC25C, ATP6V1A, PHYKPL, USP16, PFKL, DBNDD2, MAP2K3, PACS2, ZNF169, NSUN3, CCDC149, MTMR7,
TMEM14A, SHISA6, IPMK, VAMP2, CENPA, PDLIM1, ORC5, SDC4, C11orf24, YTHDF1, MKRN2OS, LPGAT1, TSC1, ESYT1, CSRNP2, APC, RNF217, TAFA5, SVBP, ZC3HAV1, CENPC, GAP43, FSD1, SLC6A8, SLC44A2,
NR1H3, PHF11, YPEL1, ARHGAP10, GTF2H3, PRKCH, TM2D2, WWTR1, GNPDA1, ABCC4, CHAF1A, DNA2, NPAS3, GPRC5B, RNF212, MORC3, PRC1, KCNAB2, PPP1R12C, TIMP1, FSTL4, JRKL, NMNAT3, NAA40, SYNJ2,
RSPO4, EPS8L2, NPEPPS, TARS2, NAPEPLD, PLPBP, APOLTP, MAP3K12, ETFDH, ZNF510, ZYG11A, DSN1, PTCD1, ANKRD33B, THOC5, SYT2, LTO1, DNAAF10, IRGQ, SBDS, KIF13B, BRIX1, LDLR, VMA21, E2F3,
KPNA2, ERCC6L, PRMT6, ARL8A, CDIPT, ADNP2, AKAP1, ZSCAN5A, CTXN1, ARFGAP1, AAR2, KLHL4, ENTPD4, TRIM5
